Organism: Homo sapiens
Source: Harmonizome dataset NIBR DRUG-seq U2OS MoA Box Gene Expression Profiles
Set type: drug perturbation
Association: gene-drug perturbation associations by differential expression of gene following drug perturbation
Measurement: gene expression by RNA-seq

Increased expression (12):
RPS14 RPL31 MYL6 LSM7 PGP PPDPF YBX1 STOML2 RPL35 RPL7A RPL18A MZT2A

Gene set: BE-89-DG86_0.01uM
Dose=0.01uM, 4-methyl-3-[[1-[6-[(4-methylpiperazin-1-yl)amino]pyrimidin-4-yl]imidazol-2-yl]amino]-N-[3-(trifluoromethyl)phenyl]benzamide (Novartis, 58973123)
Link: https://pubchem.ncbi.nlm.nih.gov/compound/58973123
